# PKIA

Organism: Homo sapiens
Source: Enrichr library LINCS L1000 CRISPR KO Consensus Sigs
Set type: genes differentially expressed after knockdown, knockout, mutation or overexpression of the named gene
Resource: https://maayanlab.cloud/sigcom-lincs/#/Download

Up-regulated or higher (243):
ARG1, SGCB, ADORA2B, RASGRP1, TOMM22, MSX1, ATP6V0E2, PLAC8, HPF1, MPO, PKM, PCCB, DCXR, M6PR, CLC, CEACAM8, ARL2, GPR65, NCAPG2, ID2, SLC25A11, PLPBP, FCN1, RPA3, TECR,
EMP3, ENO2, SNCA, AURKB, ANO10, DLD, EAPP, KIF20A, PSRC1, IMPA2, PLLP, LY6D, VPS72, PLK1, MGAM, RNASE2, VCAN, FCGBP, SLC6A8, FOXC1, FAM171A1, SPA17, FABP7, PUF60, THY1,
ZG16, DAD1, OIP5, C1QBP, PDZK1IP1, CHP1, FTO, NDUFA9, LMNB1, PRPS1, FXN, LGALS2, IFITM2, CDKN2C, SALL2, SPRR1B, OXA1L, HAL, TKTL1, ERGIC3, RELB, PTTG1, MANEA, GINS1, TMEM45A,
PRKAR2B, STT3A, CHP2, EIF5A, HBD, RCN2, HMBS, DET1, GPA33, CDCA3, NAE1, MRPS33, KRT10, PNMA2, PDZD8, PLA2G2A, GLDC, RNF167, EMX2, PTGER3, MINPP1, HSD11B2, CST3, WFDC2, ZDHHC4,
IKBKE, COL3A1, CA2, AHNAK2, PCLAF, MICALL1, PLP1, BEX3, ANXA6, UGT2B17, KRT6A, IFT46, NETO2, TMEM231, NDN, ARL3, GLTP, RPP40, ELP5, IQGAP2, IFITM1, PLAT, SLC4A4, ASH2L, NCAPD2,
MMP8, AHSP, SLC3A1, TLR3, ELANE, NLRP2, PTX3, PRDX2, SALL1, SERPINB3, PI3, S100A7, NUSAP1, STOML2, SELL, HOXB7, ARHGAP32, LAPTM4B, NMB, JARID2, ZW10, RPS5, AMD1, CLCA1, PRKCA,
KLRB1, TCN1, SPINK5, OLFM4, FAM234B, NANOG, ENC1, PLBD1, NFKBIE, ACP6, FCER1A, ITM2C, KRT1, PTPRZ1, IFT52, XPO7, SIVA1, SLC2A1, HEATR3, ACAT2, CKB, PIMREG, NSG1, CLCA2, CSTA,
L1TD1, EGLN3, BBOX1, MRPL39, AQP3, LSM2, CDH6, PCYOX1L, TMCC2, CCNE2, PRTN3, AMFR, NAT1, DIPK1A, TNFAIP3, FGFR3, ADH1C, PMP2, AKR1B10, SLC25A37, THYN1, ACSBG1, NRN1, TPX2, ID3,
POLR2C, SLC4A1, S100A2, TMEM168, FABP1, PPP2R1B, DNMT3B, FLG, TTC1, SERPINB4, AOC1, CNN3, ITGAE, MS4A3, ATP11B, DEFB1, CD1D, TYRP1, CDCA4, CPVL, SLC26A2, SDHAF3, BIRC5, HILPDA, SHCBP1,
HMGCS2, HMMR, IFITM3, TUBB2A, CDC20, S100B, HP, LTF, TNFAIP8, CA12, MRPL16, CTSG, CLEC11A, PSAT1, KAT7, ID1, SLC16A1, CLCA4

Down-regulated or lower (246):
PCDH9, CPE, STC2, RCBTB1, MGLL, PDLIM3, LAMP1, SMS, SLC38A1, SP100, WSB1, DKK3, IFIT1, PCDH17, PLXNB2, TFPI2, PLK2, ROBO1, SLC1A1, RCBTB2, TIPARP, RPS4Y1, CD55, GABRE, PERP,
ABAT, SYBU, NEBL, KRT18, AKR1C2, SWAP70, NAV2, PLPP3, ADGRF5, BCAM, IFI44L, GPNMB, BAG3, EGR1, CXCL11, IER5, APOD, COBLL1, AQP1, NTRK2, IFI27, COL15A1, PDE8B, MFAP4, GNG11,
ACTC1, RBP4, MYH11, KRT7, ERG, SORBS2, POU2AF1, SASH1, TM4SF1, RB1, PCP4, MLPH, JAK1, CXCL14, ADCY9, ISG15, ANXA3, ZMIZ1, ACOT9, TSPAN13, PALLD, AZGP1, MGP, RRAGD, LIMCH1,
MVP, ZBED2, AMDHD2, LMO2, SPOCK1, NKX2-1, MX1, DPP4, TSC22D1, BRD4, PEG10, RAP2A, RFTN1, DNAJC12, ACKR3, VLDLR, BST2, CDKN1A, CSGALNACT1, IRF7, ARMCX3, CEACAM5, RRAGC, NEFH, CLDN3,
VWF, KIF5B, ENPP1, COL14A1, LMO3, BMP2, CEACAM6, ZBTB16, ARHGAP29, CHST15, DDAH1, HSPA1A, TPD52L1, TCF4, IFIT3, IKZF1, KIF2C, CCN2, CDH5, KDM5D, CCN1, IFI44, RPS6KA2, DCLK1, SEMA3C,
CXCL13, CCNG2, KANK1, CKM, HSPB8, CD19, CD79A, ADI1, ATP6V1C1, FILIP1L, USP13, SERPING1, TYMP, JUP, CDK5RAP3, RTN2, PPP3CA, CDH11, RBM47, TESC, KRT19, MCFD2, CAMKK2, TNFSF4, PLAAT3,
MEF2C, AGR2, XAF1, TIMP1, DRAM1, ATF3, RGS16, PLA1A, PDGFRA, GLUL, MN1, TBX3, OXTR, HSPH1, ZMYM2, CFB, IGFBP2, DUSP4, PLCB4, IRS2, DES, TBC1D9, DAAM1, ARAP2, EIF5B,
MID1IP1, INSR, RAP1GAP2, MAP3K5, OAS1, SMARCA2, FNDC3A, CYP1B1, EPCAM, IFI6, ORM1, LRRFIP1, MET, LAMB3, PPP1R13B, IL13RA2, KLF6, NFIB, LAMP3, GSN, ASS1, CLU, RGL1, PAX5, PLXND1,
PDE2A, FOXA1, CLCN7, SAT1, GRN, TACC2, LRP8, CLDN4, IGF2R, SLCO4A1, STAB1, ADIRF, RASIP1, FOSB, INHBA, A2M, AIM2, CD46, MYO15B, USP25, SLC16A6, ISG20, DDX3Y, ZNF148, CLIC5,
HSPA6, IRS1, MYBPC1, SETBP1, PPP1R3C, CRABP1, AMIGO2, SCGB1D2, GRK5, GADD45A, MAP7, FARP1, SMARCC2, AKR1C1, ATP2B1, EIF1AY, LPAR6, TTC39A, TACSTD2, SLC7A8, HTATIP2
